# CPC002 VCAP 6H-trapidil-10.0

Organism: Homo sapiens
Source: Enrichr library LINCS L1000 Chem Pert
Set type: genes differentially expressed after treatment with a drug or compound
Resource: https://clue.io/

Up-regulated or higher (24):
- ADRA1A (adrenoceptor alpha 1A)
- DNAI2 (dynein axonemal intermediate chain 2)
- NUDT7 (nudix hydrolase 7)
- CD4 (CD4 molecule)
- FOXN3 (forkhead box N3)
- TMT1A (thiol methyltransferase 1A)
- ITFG2 (integrin alpha FG-GAP repeat containing 2)
- CACNB2 (calcium voltage-gated channel auxiliary subunit beta 2)
- TPI1 (triosephosphate isomerase 1)
- DLGAP4 (DLG associated protein 4)
- DSC3 (desmocollin 3)
- CRIM1 (cysteine rich transmembrane BMP regulator 1)
- NCKAP1 (NCK associated protein 1)
- DUT (deoxyuridine triphosphatase)
- BMP7 (bone morphogenetic protein 7)
- AZGP1P1 (AZGP1 pseudogene 1)
- ATP6V1D (ATPase H+ transporting V1 subunit D)
- DECR2 (2,4-dienoyl-CoA reductase 2)
- HNF4A (hepatocyte nuclear factor 4 alpha)
- IL16 (interleukin 16)
- ALMS1 (ALMS1 centrosome and basal body associated protein)
- SOX11 (SRY-box transcription factor 11)
- KHSRP (KH-type splicing regulatory protein)
- IGHM (immunoglobulin heavy constant mu)

Down-regulated or lower (30):
- SGF29 (SAGA complex associated factor 29)
- HIF3A (hypoxia inducible factor 3 subunit alpha)
- CTTN (cortactin)
- LYRM1 (LYR motif containing 1)
- DNAJC6 (DnaJ heat shock protein family (Hsp40) member C6)
- PIGB (phosphatidylinositol glycan anchor biosynthesis class B)
- CDK2 (cyclin dependent kinase 2)
- CDC14A (cell division cycle 14A)
- APOC4 (apolipoprotein C4)
- COPS8 (COP9 signalosome subunit 8)
- FKBP4 (FKBP prolyl isomerase 4)
- NOSIP (nitric oxide synthase interacting protein)
- DCAF11 (DDB1 and CUL4 associated factor 11)
- HNRNPA3 (heterogeneous nuclear ribonucleoprotein A3)
- CAPN10 (calpain 10)
- GZMA (granzyme A)
- BCAN (brevican)
- RAP1GAP (RAP1 GTPase activating protein)
- CDC23 (cell division cycle 23)
- TMEM109 (transmembrane protein 109)
- EEF1G (eukaryotic translation elongation factor 1 gamma)
- SLC37A4 (solute carrier family 37 member 4)
- NFE2L2 (NFE2 like bZIP transcription factor 2)
- HNRNPH2 (heterogeneous nuclear ribonucleoprotein H2)
- B9D2 (B9 domain containing 2)
- CLCN7 (Cl-/H+ antiporter 7)
- LPCAT4 (lysophosphatidylcholine acyltransferase 4)
- GP2 (glycoprotein 2)
- ATP2C1 (ATPase secretory pathway Ca2+ transporting 1)
- PTGDR (prostaglandin D2 receptor)
